CYP2C8
Homo sapiens, Harmonizome dataset LINCS L1000 CMAP CRISPR Knockout Consensus Signatures

cytochrome P450, family 2, subfamily C, polypeptide 8. This gene encodes a member of the cytochrome P450 superfamily of enzymes. The cytochrome P450 proteins are monooxygenases which catalyze many reactions involved in drug metabolism and synthesis of cholesterol, steroids and other lipids. This protein localizes to the endoplasmic reticulum and its expression is induced by phenobarbital. The enzyme is known to metabolize many xenobiotics, including the anticonvulsive drug mephenytoin, benzo(a)pyrene, 7-ethyoxycoumarin, and the anti-cancer drug taxol. This gene is located within a cluster of cytochrome P450 genes on chromosome 10q24. Several transcript variants encoding a few different isoforms have been found for this gene. [provided by RefSeq, Nov 2010] (NCBI Entrez Gene Database, 1558)

Link: https://ncbi.nlm.nih.gov/gene/1558
Set type: gene perturbation
Association: gene-gene associations by differential expression of gene A following perturbation of gene B
Measurement: gene expression by L1000 assay

Increased expression (250):
XPO7, IFI16, DNTT, FBXO11, XIC, CHAC1, SLC6A8, SLC4A1, RBM34, TLE4, CD200, ANXA6, GYPC, HOXC6, PDIA3, IKBKE, DPYSL3, MPO, PRPF4, S100A7, TMEM255A, TMEM158, DLD, SHCBP1, SLC25A37,
AUTS2, SPARC, ALAS2, PXDN, ADA, SNCA, MSN, PBX1, NUCKS1, EPB42, SORL1, TACC1, BNC2, DLST, FLI1, SDC1, SPRR3, AHSP, GABBR1, PKIA, AKT3, MS4A3, RAD23B, CXCL12, PTHLH,
S100A12, ZFP36L2, RBM38, KIF23, DLGAP5, MYH10, DHFR, LMNB1, HBD, FHL1, LARS1, HDAC6, RRM2, PI3, TNS1, TKTL1, HACD3, KIF11, RFC5, ANKS1B, RNF11, LRIG1, UQCRC2, SELL, EFEMP1,
VNN1, CD44, TAL1, PNMA2, ARG1, CETN2, RGS4, WT1, MN1, ALDH1A2, RASSF2, DHTKD1, ALDH2, ALDOB, SLC3A1, PRKCA, CEP55, TMCC2, SMC2, SOX11, C7, KRT13, CYTH1, TRMT2B, IARS2,
CD48, MKI67, TENT5C, FANCG, BPGM, ITGA8, FIS1, EML1, CSRP2, CDKN1B, SLIT1, DCHS1, RPL10, PDZK1IP1, CANX, NES, XK, KIF20A, FOXG1, SFRP1, HMBS, LIG1, ERAP2, SOX17, ANK2,
GNAQ, GINS3, MMRN1, TMEM268, KIF18A, ADO, DEFB1, FBXO5, PRUNE2, ZNF264, TRIM68, MLEC, ELANE, COL1A2, SLC7A7, LTA4H, LTBP1, HELLS, KIF5C, CX3CR1, SLC25A6, MNDA, PSMC3, VCAN, IL13RA2,
IGFBP2, MTMR11, PIK3CD, GLOD4, RAD51, WASF1, PRKCH, IMPDH2, DPYS, HMMR, COPA, TFAP2C, SERPINB4, CBR3, UBB, COG7, NPIPB3, RECK, DNAJC7, SRSF1, SALL1, CCNG1, FECH, CYP26A1, CENPN,
STC2, RPS6KA2, ACOT7, VTCN1, NFASC, ZNF652, IRF4, KIF15, NELL2, TAF1A, SET, RRM1, LAPTM5, NCAPD2, TBC1D9B, CHTOP, RNF130, METTL9, FTO, LY9, HERC5, TRAPPC3, VPS28, RSL1D1, CDH2,
FEZ1, SLC35E2B, CFDP1, ALCAM, GET1, CARHSP1, TAF15, SMC1A, KLK13, KIF18B, STIL, DIAPH2, FKBP14, HADHA, RCAN1, FSTL1, ERP29, SHB, NIBAN1, RPA2, ESD, CHEK1, MRPL24, PPBP, TOMM20,
FBXW11, COL6A1, ADD3, FSD1, ATRX, TMX4, PDE4B, TMOD1, DIP2C, PNMA8A, UIMC1, BUB1, GBA3, HCRT, LGALS13, TMEFF1, ALDH9A1, ADAT1, FANCI, CD1D, CDC45, DSG3, TADA2A, NUSAP1, ITM2C

Decreased expression (249):
HSPA1A, APOD, TM4SF1, MAP7, TGFBI, AKR1C2, DSP, SNAP25, HSPB1, TENT5A, SERPINF1, KRT18, PLIN2, KRT7, MMP1, SERPINA1, DYNLL1, AKR1C1, F3, DNAJC12, CFB, AZGP1, TPSAB1, WDR7, AHR,
TIMP3, KRT19, SIK1, SLC39A8, PIEZO2, GPNMB, CHKA, H1-2, CXCL2, SPRED2, SOX9, PERP, AGR2, KRT17, AKR1C3, MT1M, STXBP2, KLF9, NUPR1, MAF, MT1E, FN1, CHN2, ENPP1, COL15A1,
TOX3, EPCAM, TUBA4A, SPP1, PXDC1, GLRX2, S100A2, BIK, GADD45A, PDHX, CD36, AQP3, RNF128, BASP1, MT1G, CXCL9, KRT8, CDKN1A, PEG10, SERPINA3, HS2ST1, TNNT1, ENPP2, FABP5, GPRC5A,
SCGN, S100A4, FTH1, CLDN4, KYNU, TSPAN13, RNF43, MXRA5, TCIM, MMP12, PLA2G2A, CPB1, KRAS, CTSH, MBD2, H2BC12, CXADR, UCP2, JUNB, PON3, NEU1, SCGB1D2, PMP22, MMP9, INPP4B,
MT1X, PEG3, CYB5A, CPE, MYO6, SKIC2, ID3, CXCL13, NUAK1, IRS1, CDK2AP1, SNX10, ETNK1, KCTD14, FNDC3B, CXCL10, MGST2, RTN2, S100P, TYMP, CLEC3B, TCTA, WASL, PTGS2, AGT,
PLXND1, IPCEF1, PPARG, GMDS, IL1RN, CCNG2, SFN, CYTL1, CXCL14, HK1, TPD52L1, MRPS30, LSR, SDC4, DKK1, PHLDA2, STK26, TBC1D9, SDC2, SMAD7, IRS2, SPINT2, CORO1B, MMP13, CCNA2,
SOCS2, SERPINA5, SERPINI1, LYN, RELN, FOSB, CYBA, MT1H, OSBPL10, GSN, KLHL24, ABCA8, RRAS, SPHK1, CD163, CLU, DUSP10, EXPH5, C3, PRSS8, DCLK1, HMGA1, CRYAB, TIPARP, HK2,
TXNL1, NEBL, RND3, SPRY1, TGFA, CCDC86, C1S, ACSL5, P4HA1, RNASE1, PDK3, RELB, MECOM, AACS, CHKB, CHMP4A, PRSS23, COBLL1, SLC19A2, EHF, GOLT1B, ANGPT1, SOWAHC, NPEPL1, RBM47,
COMP, IL6, TGFB1, VAMP8, CCL19, SNAI2, ARPC4, PDLIM4, ZCCHC2, RHOBTB3, PKM, DNAJB2, SPATS2L, GPC3, GAREM1, TES, KIF5B, NEFH, PPP1R14B, CCL8, ADIRF, GOLIM4, COL9A3, RCAN2, MARCKSL1,
SMPDL3A, ELN, IL1R1, LDHA, CYP1B1, TBX3, AMBP, SCRG1, HMGCS2, LIMS1, PTGDS, CTSD, PRSS21, RAP1GDS1, COMT, ACSL3, YAP1, YIF1A, FSCN1, APOLD1, MEST, MAPK6, NECTIN2, SLC20A1
